Set: Thymic Conditions Containing Th1-Cytokines GSE112923 1
Species: Homo sapiens
Database: Enrichr library RNAseq Automatic GEO Signatures Human
Study: GSE112923
Set type: genes differentially expressed between conditions of a GEO RNA-seq study

Up-regulated or higher (250):
MELTF, ATP5F1AP10, ASF1B, QPRT, UBE2T, SLC16A3, CNN3, SLC7A4, AC004381.6, GNB3, ELOVL7, ACAA2, FCER2, SSBP4, SMAD1, GTSE1, P2RX5, APOBEC3B, CXCR1, GFI1, APOBEC3H, PIMREG, ZNF730, FHL2, UBE2C,
H2AC14, STMN1, LYZ, NEIL3, CD38, EPAS1, RUMY3, ACSL6, WDFY4, PLK1, SPP1, RP11-26H16.4, EME1, PTTG1, GADD45G, RBKS, CCNB1, HMGB3, AC243587.1, CTD-2510F5.6, PLAAT3, FCER1G, HMGB2, CDKN2C, BCAN,
PTGER2, MAST4, KLRG1, NTRK1, RACGAP1, LRRC25, CRACR2B, MEST, SERP2, TMEM108, H2AZ1, NRSN1, ENPEP, PTGIS, ENAM, CD180, CENPA, CENPN, ARK2C, FBXO43, C21orf58, NUSAP1, BRSK2, MXD3, NAPSA,
CKS1B, RP11-551L14.8, CDCA3, RP11-599J14.2, ZDHHC8BP, MYLK2, RPL12P38, PKMYT1, AURKB, SKA1, CDKN2D, HIC1, CENPH, CCDC136, CKS2, ANXA8, IGHE, DEPDC1B, CTD-2116N17.1, ASB2, GPC3, HES6, PALLD, SMIM24, ABC7-42404400C24.1,
FEN1, HJURP, CD1A, FBP1, TNFRSF18, ST8SIA6, SACK1D, TRAIP, TOX2, SUSD1, SCN2A, KIF20A, DENND6B, CREB3L3, RAD51, CDC42EP4, BUB1B, CASP7, CEACAM1, TTLL10, SLC6A20, RPL7P50, KIF2C, EFNA5, GSR,
TYMS, JCHAIN, HOXA1, GGH, BIRC5, C9orf40, PCNA, ACYP1, CCNA2, RP11-22B23.2, SH3RF3, ARG2, ISM1, TLX2, ZWINT, CDT1, PIF1, H2AX, RP11-834C11.7, GALNT6, NCF1C, IL18RAP, KIF18B, H2AC20, KIF4A,
PRR11, REC8, IQGAP3, PCLAF, C3AR1, HMGN2P5, CASP1P2, RHOBTB3, CD248, BACH2, CCR5, GADD45A, DADB-127H9.10, GLUD1P2, PCGF2, PLAAT4, CDC20, CDKN3, IL33R, ARHGAP11B, TROAP, SLC4A4, CCDC188, TUBA1B, TSPOAP1,
NCF1, HASPIN, PLAC8, B4GALT6, SHB, CRISPLD1, CCL25, SPAG5, SPC25, SERPINB1, NMUR1, TUBA1C, DMKN, CHST15, CIT, KRT86, RP11-402G3.3, CKS1BP3, PSRC1, LAIR1, CDCA2, NECTIN1, NEK2, TICRR, IFI27L2,
KIFC1, KNSTRN, SLC26A4, CCNB2, TPX2, MELK, SNCA, ITGAX, NOSTRIN, RMI2, SDSL, MPP1, DHRS3, RDM1, CCR9, STIL, SYCE2, CDCA8, CENPW, TCF19, CDCA5, LZTFL1, RNF207, PPP1R14A, CLUL1,
RAMP1, SPC24, BFSP2, RPA1, TMT1A, LAIR2, PRC1, HMGN2, SMPD3, KPNA2, OIP5, CENPM, AC243687.1, M6PR, CDC25C, NFKBIZ, ABTB2, CAVIN1, PTPRB, RAP1GAP2, CLCF1, BTLA, ACVR1, E2F8, PCSK5

Down-regulated or lower (250):
ARRB1, PCDH8, MRC2, ANGPTL2, VWA5A, TVP23C-CDRT4, SLC4A5, PCSK4, PTPRM, MAPK11, EPHB4, ARB2BP, TMEM178A, NALF2, ZNF703, SLC30A8, GOLGA2P7, RNFT2, HSPE1P18, TCEAL3, THEM5, FUT7, CPNE7, LTBP4, ZBED3,
FLT4, CATSPERE, CD82, RET, ADM2, IER3, TUBG2, BCL9, KRTAP16-1, H4C12, RP11-141C7.3, NPTX1, PLEKHH3, RPL17-C18orf32, SUN1, CABLES1, RP11-1035H13.3, CDHR1, MYO1H, CARNS1, L1CAM, KBTBD11, AF011889.5, RNF144A, ARHGAP32,
MMRN2, CCR7, EFNA1, ARMCX2, PFN2, SORD2P, FGFBP2, KLHL3, DUSP3, ABHD17C, KANK1, NCS1, RP11-640M9.4, SFMBT2, DDI2, H2AC19, EVA1C, ACER1, MBP, TTC21A, LMNA, FLVCR2, HAP1, CES4A, CCR10,
LINC03040, SIPA1L2, OR7E7P, ABCG1, HAVCR2, AC008522.1, NT5E, IL6R, GOLGA2P10, FXYD7, CAPN8, UPB1, PTPRF, RP11-392E22.9, CH17-472G23.4, LINC02693, BLOC1S5-TXNDC5, CLDN5, SLC45A1, SMIM11B, ADGRG1, SELL, NEDD4L, CSPG4P10, LILRB3,
RP11-266K4.1, HDAC11, RAB43P1, HAVCR1, SOX13, ZBTB40, RP11-574F21.3, NBPF15, POU4F1, OLIG3, CTSF, CST7, PLEKHB1, OSBP2, KIFC2, GPR68, CRIM1, IL7R, AHRR, EPPK1, MAGI1, DGAT2, HTR7P1, FN3K, RXRA,
PLXND1, LDHD, AFF2, RP4-631H13.6, ADD2, ATP5MF-PTCD1, TLR5, H3C6, HLA-DOA, DIP2C, TECTA, SEMA4A, ZNF229, ABCA2, PFKFB4, TTC16, PPFIA3, LAYN, ZNF683, CDC42BPB, MYO1C, MSC, SEPTIN3, DAGLA, ANKH,
CUX2, LYPD3, P2RX7, SELENOM, RP11-458D21.5, SNHG28, RCBTB2, LY9, SOX8, ADGRE1, TSHZ3, EDA, SVIL2P, ZNRF1, ATP7B, SPECC1L-ADORA2A, NBPF9, SFN, SLC41A1, SIGLEC9, NBPF8, SUSD4, GDPD5, BORCS7-ASMT, NTNG2,
ABCA3, URGCP-MRPS24, PCSK1N, GTF2IRD1, CCDC9B, GNAI1, TG, KNDC1, EEF1A2, HTATSF1P2, IRX5, SNX29, EPOP, FMNL2, ADA2, P2RY8, SORD, TUBB4A, SSTR3, PGLYRP4, CXCR6, NRBP2, MICAL2, LGI4, EDARADD,
SCPEP1, NDUFC2-KCTD14, RP11-294C11.2, AIRE, IGSF9B, CKAP4, C12orf42, TANC2, PLEC, PODN, GARRE1, CTD-2192J16.24, SEC14L2, PASK, STXBP1, EHD4, AGRP, FAM86JP, ACE, HEG1, LAMC3, CACNA1I, C5AR2, PLD6, COLGALT2,
SDK2, PROCR, ENPP2, CHIT1, CNTNAP1, HHIP, ATXN7L1, AXIN2, TIMD4, SCGB3A1, ADIRF, JAML, PI16, WFDC1, FARP2, RAB31, DBH, ZBED2, RGMB, RP11-229P13.27, CYB561, EPDR1, RFX8, AGAP14P, RAB44
